betazole-6344
Homo sapiens, Harmonizome dataset CMAP Signatures of Differentially Expressed Genes for Small Molecules

Set type: small molecule perturbation
Association: gene-small molecule associations by differential expression of gene following small molecule perturbation
Measurement: gene expression by microarray

Increased expression (99):
ABCA7 ABHD2 AKAP8L ANKLE2 ANKMY1 APOBEC2 ARHGAP24 ARHGAP35 ARVCF ATP6V0A2 BCL2L11 BDKRB1 CACNG4 CBS CCNO CD58 CD6 CDKN1C CHKB CLDN18 CLTB CNTNAP2 CPLANE1 CST4 CYP4F12
DBF4B DDIT3 DNAH17 E2F4 EDIL3 ELOA2 EMP1 FADS3 FGF5 FMOD FYB1 GBP1 HOXA1 HOXB2 HOXB5 HOXC10 IFIH1 IGLJ3 INPP5B IRF2BP1 ITM2A KCNS1 KDM4A KIF1A KLF2
KLHL36 KLK12 KMT5A LEF1 LOX LTC4S LYL1 MAP2K6 MAP7 MAPK8IP1 MYL4 NDNF NEK11 NFX1 NPIPB15 OPRPN PARP6 PCOLCE PDCD2 PDLIM7 PIAS2 PLIN2 PPP2R3B PRDX2 PROX1
PRSS53 PSD3 PYHIN1 REEP1 RELB RETREG1 RPS3A SCIN SIDT2 SLC1A7 SLC9A2 ST14 STBD1 TAPBP TASL TBC1D30 TFCP2L1 TRAPPC6A TUBA3C UNC119 VCL VWA1 XIAP ZNF639

Decreased expression (98):
- UBIAD1 (UbiA prenyltransferase domain containing 1)
- RAC3 (Rac family small GTPase 3)
- TRIM58 (tripartite motif containing 58)
- ZNF606 (zinc finger protein 606)
- RPAP1 (RNA polymerase II associated protein 1)
- PTPN6 (protein tyrosine phosphatase non-receptor type 6)
- RNF170 (ring finger protein 170)
- ACAD10 (acyl-CoA dehydrogenase family member 10)
- MCTP1 (multiple C2 and transmembrane domain containing 1)
- URGCP (upregulator of cell proliferation)
- GALNT14 (polypeptide N-acetylgalactosaminyltransferase 14)
- LGR4 (leucine rich repeat containing G protein-coupled receptor 4)
- PAXIP1 (PAX interacting protein 1)
- COQ6 (coenzyme Q6, monooxygenase)
- BCL11B (BCL11 transcription factor B)
- BDH1 (3-hydroxybutyrate dehydrogenase 1)
- FBXL7 (F-box and leucine rich repeat protein 7)
- MOSPD3 (motile sperm domain containing 3)
- TMEM156 (transmembrane protein 156)
- LMBR1L (limb development membrane protein 1 like)
- SLC5A6 (solute carrier family 5 member 6)
- KATNBL1 (katanin regulatory subunit B1 like 1)
- RANBP17 (RAN binding protein 17)
- METTL25B (methyltransferase like 25B)
- SPOUT1 (SPOUT domain containing methyltransferase 1)
- MAPK3 (mitogen-activated protein kinase 3)
- MVP (major vault protein)
- CCNJ (cyclin J)
- LPAR6 (lysophosphatidic acid receptor 6)
- ZSCAN26 (zinc finger and SCAN domain containing 26)
- BTBD2 (BTB domain containing 2)
- ALPK1 (alpha kinase 1)
- POMT2 (protein O-mannosyltransferase 2)
- DHX38 (DEAH-box helicase 38)
- TESK2 (testis associated actin remodelling kinase 2)
- CAND2 (cullin associated and neddylation dissociated 2 (putative))
- CTSD (cathepsin D)
- GLCE (glucuronic acid epimerase)
- TNRC6B (trinucleotide repeat containing adaptor 6B)
- ADGRG2 (adhesion G protein-coupled receptor G2)
- WDR18 (WD repeat domain 18)
- JHY (junctional cadherin complex regulator)
- PROSER1 (proline and serine rich 1)
- IL4R (interleukin 4 receptor)
- PALMD (palmdelphin)
- EEF2KMT (eukaryotic elongation factor 2 lysine methyltransferase)
- MCM9 (minichromosome maintenance 9 homologous recombination repair factor)
- NDRG4 (NDRG family member 4)
- RIPK1 (receptor interacting serine/threonine kinase 1)
- RGL2 (ral guanine nucleotide dissociation stimulator like 2)
- TAGLN3 (transgelin 3)
- GCHFR (GTP cyclohydrolase I feedback regulator)
- CNNM4 (cyclin and CBS domain divalent metal cation transport mediator 4)
- DPM2 (dolichyl-phosphate mannosyltransferase subunit 2, regulatory)
- BAHD1 (bromo adjacent homology domain containing 1)
- CTC1 (CST telomere replication complex component 1)
- SCAI (suppressor of cancer cell invasion)
- SCRN3 (secernin 3)
- STIM1 (stromal interaction molecule 1)
- SYNE3 (spectrin repeat containing nuclear envelope family member 3)
- ISYNA1 (inositol-3-phosphate synthase 1)
- GPRASP3 (G protein-coupled receptor associated sorting protein family member 3)
- RNF141 (ring finger protein 141)
- TMEM51 (transmembrane protein 51)
- AKT1 (AKT serine/threonine kinase 1)
- DIPK1A (divergent protein kinase domain 1A)
- NRTN (neurturin)
- ABCF3 (ATP binding cassette subfamily F member 3)
- BTF3P12 (basic transcription factor 3 pseudogene 12)
- HCG4 (HLA complex group 4)
- PISD (phosphatidylserine decarboxylase)
- TOPORS (TOP1 binding arginine/serine rich protein, E3 ubiquitin ligase)
- GHR (growth hormone receptor)
- AMPD2 (adenosine monophosphate deaminase 2)
- HIRA (histone cell cycle regulator)
- EDC3 (enhancer of mRNA decapping 3)
- SDF2 (stromal cell derived factor 2)
- TRAF5 (TNF receptor associated factor 5)
- HOXC5 (homeobox C5)
- ERN2 (endoplasmic reticulum to nucleus signaling 2)
- MPI (mannose phosphate isomerase)
- BIK (BCL2 interacting killer)
- GUSBP3 (GUSB pseudogene 3)
- NCS1 (neuronal calcium sensor 1)
- GNB1L (G protein subunit beta 1 like)
- NUDT13 (nudix hydrolase 13)
- CILK1 (ciliogenesis associated kinase 1)
- BCCIP (BRCA2 and CDKN1A interacting protein)
- NECAP2 (NECAP endocytosis associated 2)
- KDM5C (lysine demethylase 5C)
- GMEB1 (glucocorticoid modulatory element binding protein 1)
- NR1H3 (nuclear receptor subfamily 1 group H member 3)
- ZNF675 (zinc finger protein 675)
- DYNC1I1 (dynein cytoplasmic 1 intermediate chain 1)
- FZD3 (frizzled class receptor 3)
- MPDU1 (mannose-P-dolichol utilization defect 1)
- MSL2 (MSL complex subunit 2)
- PGAP6 (post-GPI attachment to proteins 6)
